Shigella flexneri_mouse_intestinal tissues_GDS3392_microbe:43
Mus musculus, Enrichr library Microbe Perturbations from GEO

Study: GDS3392
Set type: genes differentially expressed after infection
Resource: http://www.ncbi.nlm.nih.gov/geo/

Up-regulated or higher (473):
1200015M12Rik, 1200016E24RIK, Arln, 1810055G02Rik, 2010003K11Rik, Atp5mj, 3930401B19Rik, Abhd1, Abhd17c, Abracl, Ace, Ace2, Aco2, Acp5, Actg1, Actn4, Actr2, Actr3, Adipor2, ADSS, Adtrp, Agpat3, Ak2, Akr1a1, Aldh9a1,
Aldoa, Amn, Anxa13, Anxa4, Anxa5, Aoc1, Apoa2, Arf1, Arf4, Arfgef1, Arhgdia, Arl1, Arl6ip1, Arpc1b, Arpc3, Arpc5, Atox1, Atp1a1, Atp5mc1, Atp5mc3, Atp5mf, Atp5mk, Atp5pb, Atp5pd, Atp6v0b,
Atp6v0c, Atp6v0d1, Atp6v0e, Atp6v1f, Atraid, AW112010, B2m, Banf1, Bcap31, Bcl3, Bpnt1, Bsg, Btg1, Calm1, Calm2, Calml4, Cap1, Capns1, Capza1, Capza2, Casp4, Casp7, Casp8, Cat, Ccl21a,
Cd164, Cd36, Cd82, Cdc42, Cdc50b, Cdh1, Cdh17, Cdhr5, Ceacam1, Cebpa, Cept1, Cfl1, Chchd10, Chka, Cideb, Ckb, Ckmt1, Cldn2, Cldn4, Cldn7, Clic1, Clint1, Cltc, Cmas, Cmpk1,
Cndp2, Coa3, Coro1b, Cox5a, Cox5b, Cox6a1, Cox6c, Cox8a, Coxfa4, Creb3l3, Crip1, Csnk2b, Cstb, Ctnnb1, Ctsa, Ctsb, Ctsc, Ctsd, Ctsh, Ctsl, Ctsz, Cycs, Cyfip1, Cyp4f16, Cystm1,
Dad1, Dazap2, Dbi, Ddx3x, Defa24, Degs2, Dgat2, Dhrs1, Dusp6, E430024C06RIK, Edf1, Eef1a1, Eef2, Efhd2, Eif2s3x, Eif4a1, Eif5a, Eif6, Elf3, Elob, Enpep, Epb41l3, Epb41l4b, Epcam, Ephx2,
Eps8, Eps8l3, Etfb, Faah, Fabp1, Fau, Fbp2, Fcgbp, Fis1, Folr1, Fth1, Ftl1, Fuca1, Fuca2, Tbrg1, Gabarap, Gabarapl2, Gapdh, Gba1, Gbp2b, Gch1, Ghitm, Gip, Glb1, Glmp,
Glo1, Glrx, Gm10221, Gm10269, Gm12508, Gm13363, Rpl37rt, GM19420, Gm19579, Gm4076, Gm5805, Gnb1, Gnb2, Gnpda1, Gns, Golm1, Gpd2, Gpt, Gpx2, Gpx4, Grn, Gss, Gstm5, Guca2a, Guca2b,
Gucy2c, Gusb, H2-D1, H2-K1, H2-T3, H3f3a, H3f3b, Hadha, Hba-a2, Hdhd3, Hexa, Higd2a, H2ac23, Id1, Ifi27l2b, Ifi30, Ifi47, Ifih1, Ifitm1, Ifitm2, Ifitm3, Igsf5, Igtp, Inpp5j, Irf1,
Isg15, Itm2b, Itm2c, Itprid2, Klf4, Klf5, Krt18, Krt19, Krt20, Krt8, Lad1, Lamp2, Lclat1, Ldha, Leap2, Lgals2, Lgals3, Lgals3bp, Lgals4, Lgals9, Lgmn, Litaf, Lpcat3, Lrp10, Lrrc59,
Lsr, Ltbr, Ly6a, Lypd8, Lyz2, Mall, Map2k3, Mapk13, Mapk3, Mdh2, Meltf, Mep1a, Mep1b, Mfge8, Mgst3, Misp, Mlec, Mogat2, Morf4l2, Ms4a10, Ms4a8a, Mt1, Mt2, MARC2, Mttp,
Muc13, Muc17, Myl12b, Myl6, Myo15b, Naca, Naga, Ndufa3, Ndufa6, Ndufb4, Ndufb7, Ndufc1, Ndufs6, Neat1, Nedd8, Neu1, Nfkbia, Nherf1, Npl, Nts, Nudt4, Oas1a, Oasl1, Oaz1-ps, Ogdh,
Ost4, P2rx4, Pank3, Paqr7, Parp9, Pcbp1, Pdcd6, Pdia3, Pdzk1, Pdzk1ip1, Pfn1, Pgrmc1, Pigr, Pik3c2a, Pla2g12b, Plac8, Plbd1, Plcb3, Plin2, Plin3, Plscr1, Pnp, Pnrc1, Pomp, Ppia,
Ppp1ca, Ppp4c, Prap1, Prdx5, Prr13, Psap, Psenen, Psmb10, Psmb2, Psmb7, Psmd2, Ptgr1, Ptp4a1, Rab24, Rab30, Rab7, Rab8a, Rac1, Ranbp1, Rap1b, Rars1, Rbm3, Rbp2, Reep6, Reg3b,
Reg3g, Renbp, Rfk, Rhoa, Rhoc, Rnase4, Rnf128, Rnf186, Rnh1, Rpl11, Rpl18, Rpl24, Rpl27a, Rpl37a, Rpl38, Rpl41, Rpl7a, Rpl8, Rpl9, Rplp0, Rplp1, Rplp2, Rps10, Rps15, Rps15a,
Rps16-ps2, Rps24, Rps29, Rps5, Rras, Rsad2, S100a1, S100a10, S100a11, Sars1, Sat1, Scand1, Scpep1, Sdcbp, Sdf2, Sdhb, Sec13, Selenow, Serpinb1a, Serpinb6a, Serpinb9b, Sgpp1, Slc16a1, Slc25a5, Slc27a4,
Slc28a2, Slc35b3, Slc39a1, Slc3a2, Slc51a, Slc5a1, Slc6a8, Slc7a7, Slc7a9, Slfn2, Smagp, Snx17, Soat2, Socs3, Spink1, Spink4, Spint2, Spns2, Sprr2a2, Sptlc2, Sqstm1, Srsf5, Ssu72, St14, St3gal1,
Surf4, Taldo1, Tapbp, Tcn2, Tfg, Tgoln1, Tgoln2, Tgtp1, Tifa, Tm4sf20, Tm4sf4, Tm4sf5, Tm6sf2, Tm9sf2, Tmed2, Tmem150b, Tmem37, Tmem41a, Tmem45b, Tmem54, Tmem98, Tmsb10, Tnfrsf12a, Tnfrsf1a, Tpi1,
Trappc2l, Tspan13, Tspan3, Tspan31, Uap1l1, Ugt1a10, Uqcr11, Uqcrh, Usp18, Vamp8, Vasp, Vcp, Vdac2, Vil1, Vmp1, Wdr1, Xbp1, Xpnpep1, Ybx1, Yipf1, Ywhah, Ywhaz, Chchd2l2

Down-regulated or lower (127):
- Rbp4 (retinol binding protein 4, plasma)
- Uba52 (ubiquitin A-52 residue ribosomal protein fusion product 1)
- Gm10335 (predicted gene 10335)
- Rps3 (ribosomal protein S3)
- Serpina1a (serine (or cysteine) peptidase inhibitor, clade A, member 1A)
- Malat1 (metastasis associated lung adenocarcinoma transcript 1 (non-coding RNA))
- LOC100503055
- Fbp1 (fructose bisphosphatase 1)
- Tmem51 (transmembrane protein 51)
- Acat1 (acetyl-Coenzyme A acetyltransferase 1)
- Hspa5 (heat shock protein family A (Hsp70) member 5)
- Slc25a3 (solute carrier family 25 (mitochondrial carrier, phosphate carrier), member 3)
- Rps4x (ribosomal protein S4, X-linked)
- Erbb3 (erb-b2 receptor tyrosine kinase 3)
- Rpl7 (ribosomal protein L7)
- Rpl3 (ribosomal protein L3)
- Bhmt (betaine-homocysteine methyltransferase)
- Fabp2 (fatty acid binding protein 2, intestinal)
- Rps17 (ribosomal protein S17)
- Fgg (fibrinogen gamma chain)
- Apoc2 (apolipoprotein C2)
- Rps18-ps6 (ribosomal protein S18, pseudogene 6)
- Ubb-ps (ubiquitin B, pseudogene)
- Apoe (apolipoprotein E)
- Sycn (syncollin)
- Rpl31-ps12 (ribosomal protein L31, pseudogene 1 2)
- Selenop (selenoprotein P)
- Fgb (fibrinogen beta chain)
- Aldob (aldolase B, fructose-bisphosphate)
- Rpl39 (ribosomal protein L39)
- Rps11 (ribosomal protein S11)
- Cyp2c65 (cytochrome P450, family 2, subfamily c, polypeptide 65)
- Cela3b (chymotrypsin-like elastase family, member 3B)
- Afp (alpha fetoprotein)
- G6pc1 (glucose-6-phosphatase catalytic subunit 1)
- Rps25 (ribosomal protein S25)
- Bdh1 (3-hydroxybutyrate dehydrogenase, type 1)
- Rpl13a (ribosomal protein L13A)
- Rpl23 (ribosomal protein L23)
- Prss2 (serine protease 2)
- Hadh (hydroxyacyl-Coenzyme A dehydrogenase)
- Hadhb (hydroxyacyl-CoA dehydrogenase trifunctional multienzyme complex subunit beta)
- Cpb1 (carboxypeptidase B1)
- Hpx (hemopexin)
- Gm16374 (predicted pseudogene 16374)
- Rpl35 (ribosomal protein L35)
- Reg1 (regenerating islet-derived 1)
- Hsp90aa1 (heat shock protein 90, alpha (cytosolic), class A member 1)
- Gjb2 (gap junction protein, beta 2)
- Ndufa1 (NADH:ubiquinone oxidoreductase subunit A1)
- Apoa4 (apolipoprotein A-IV)
- Cfi (complement component factor i)
- Rpsa (ribosomal protein SA)
- Pdk4 (pyruvate dehydrogenase kinase, isoenzyme 4)
- Cela1 (chymotrypsin-like elastase family, member 1)
- Rpl10a (ribosomal protein L10A)
- Sucla2 (succinate-Coenzyme A ligase, ADP-forming, beta subunit)
- Prss3b (serine protease 3B)
- Prss3 (serine protease 3)
- Pnliprp1 (pancreatic lipase related protein 1)
- Hspa1b (heat shock protein family A (Hsp70) member 1B)
- Tpt1 (tumor protein, translationally-controlled 1)
- Gm12191 (predicted gene 12191)
- Cyp3a11 (cytochrome P450, family 3, subfamily a, polypeptide 11)
- Gm7536 (predicted gene 7536)
- Rack1 (receptor for activated C kinase 1)
- Try5 (trypsin 5)
- Gpx3 (glutathione peroxidase 3)
- Rpl17-ps10 (ribosomal protein L17, pseudogene 10)
- Cpa2 (carboxypeptidase A2, pancreatic)
- Slc40a1 (solute carrier family 40 (iron-regulated transporter), member 1)
- Ttr (transthyretin)
- Abcg5 (ATP binding cassette subfamily G member 5)
- Tmsb4x (thymosin, beta 4, X chromosome)
- Ppa1 (pyrophosphatase (inorganic) 1)
- LOC100044627
- Sephs2 (selenophosphate synthetase 2)
- Dcn (decorin)
- Clps (colipase, pancreatic)
- Rps14 (ribosomal protein S14)
- Ndufb11 (NADH:ubiquinone oxidoreductase subunit B11)
- Pck1 (phosphoenolpyruvate carboxykinase 1, cytosolic)
- Rps6-ps4 (ribosomal protein S6, pseudogene 4)
- H19 (H19, imprinted maternally expressed transcript)
- Uqcrfs1 (ubiquinol-cytochrome c reductase, Rieske iron-sulfur polypeptide 1)
- Gc (vitamin D binding protein)
- Ins2 (insulin II)
- Rpl10 (ribosomal protein L10)
- Ctrb1 (chymotrypsinogen B1)
- Ccng2 (cyclin G2)
- Rps27rt (ribosomal protein S27, retrogene)
- Ins1 (insulin I)
- Fga (fibrinogen alpha chain)
- Ada (adenosine deaminase)
- Apob (apolipoprotein B)
- BC094435 (cDNA sequence BC094435)
- Klk1 (kallikrein 1)
- Smcp (sperm mitochondria-associated cysteine-rich protein)
- Rpl23a (ribosomal protein L23A)
- Ctrl (chymotrypsin-like)
- Alb (albumin)
- Sod1 (superoxide dismutase 1, soluble)
- Rnase1 (ribonuclease, RNase A family, 1 (pancreatic))
- Prss1 (serine protease 1 (trypsin 1))
- Rps7 (ribosomal protein S7)
- Serpini2 (serine (or cysteine) peptidase inhibitor, clade I, member 2)
- LOC630855
- Cpa1 (carboxypeptidase A1, pancreatic)
- Pzp2 (PZP alpha-2-macroglobulin like 2)
- Cyc1 (cytochrome c-1)
- Rpl5 (ribosomal protein L5)
- Ahsg (alpha-2-HS-glycoprotein)
- 1810009J06Rik (RIKEN cDNA 1810009J06 gene)
- Ero1a (endoplasmic reticulum oxidoreductase 1 alpha)
- Cela2a (chymotrypsin-like elastase family, member 2A)
- Sgk1 (serum/glucocorticoid regulated kinase 1)
- Rpl13 (ribosomal protein L13)
- Cel (carboxyl ester lipase)
- Amy2a4 (amylase 2a4)
- Apoh (apolipoprotein H)
- Apoa1 (apolipoprotein A-I)
- Hbb-b1 (hemoglobin, beta adult major chain)
- Trf (transferrin)
- Tceal9 (transcription elongation factor A like 9)
- Rpl26 (ribosomal protein L26)
- Igfbp1 (insulin-like growth factor binding protein 1)
- Tdrp (testis development related protein)
